MRPS24
Homo sapiens, CM4AI KOLF21J CRISPRi Gene Perturbation Atlas, Harmonizome

Up-regulated genes (193):
ADAMTS6 ADCY4 AKR7A3 ANAPC13 ANKRD60 ANXA13 APBA3 APOL6 AQP8 ARSI ASGR2 ATP13A5 BAHCC1 BIRC2 C19orf67 C3orf80 C5orf46 C9 C9orf152 CACNG3 CALHM5 CASQ1 CCZ1 CD300LG CELA2A
CEP162 CEPT1 CES4A CFAP299 CHRM3 CHRND CLCA1 CLDN2 CLEC4D CLEC6A CMPK2 COL19A1 COL25A1 COPA CORO6 CSAG2 CSNK2A2IP CST1 CXCL13 CYP2E1 CYP3A4 DAB1 DDC DHH DMP1
DNAJC5B DONSON DRC5 ECT2 EDAR EPHX3 EXOC1L F11 FAM131C FAM178B FANK1 FBXO39 FBXO8 FLNC FRG2C FZD5 GABPA GAGE10 GAS2L2 GCSAML GIMAP4 GOLGA6C GPHB5 GPR150 GPR62
GRXCR2 GSTA1 H1-6 H2AC25 H3-5 HK3 HLF HTR3E ICAM2 IL17A KCNC2 KHDC3L KLF2 KLLN KRT17 L1CAM LAMP3 LCN12 LIPK LMNTD1 LOC122539214 LOC124900192 LOC124906892 LRRC10B LRRC63
LRRC70 LRRC74B LURAP1L LY6L LYVE1 LYZL6 MAGEA9B MEIS1 MPG MS4A6E MSH4 MTMR4 MYH6 MYPN NAGPA NANOS2 NDUFS6 NKTR NME5 NPIPA9 NR1H4 ODC1 OPN5 OR10A4 OR2D2
OR3A1 OR56A4 OR6J1 OSTN OTOF OVCH1 OXT P2RY13 PAPOLB PCDHB1 PCDHB11 PDE7B PHACTR3 PIK3R2 PLEKHG4B PLG PLGLB1 PLSCR2 PODN PPP1R3A PPP1R3C PRR20G RAET1E RLBP1 RLIG1
RTF2 SELL SERPINB2 SETD2 SGCA SIGLEC9 SKOR1 SLC20A2 SLC32A1 SLITRK6 SMAGP SMCR8 SMIM23 SMIM38 SMPDL3A SNRPD2 SPATA3 SPDYE11 SPINDOC SPMIP10 SRL ST6GALNAC2 SYNGR4 TCAP TEKT2
TGM6 THSD8 TIAL1 TMA7B TNFRSF9 TNFSF15 TOPAZ1 TREM1 TREX2 TRIM31 TRIM39 TRIM7 UGT2B4 VCX3A WFDC6 ZNF224 ZNF596 ZNF703
